LJP008 HA1E 24H-CGP-60474-0.37
Homo sapiens, Enrichr library LINCS L1000 Chem Pert

Set type: genes differentially expressed after treatment with a drug or compound
Resource: https://clue.io/

Up-regulated or higher (114):
ADH1B COLEC12 CKB CPD CLEC2B SULF1 AKR1B10 GALNT12 PIK3C2B LTBP1 IFITM1 DPT ATXN1 EML1 STC1 RABGAP1L PRAME ANKRD36B GPM6A MEIS1 ISG15 GYG2 SRSF7 IDS NR4A2
ADIPOQ FABP1 MN1 DICER1 TRA2A TMEM47 EGR1 RAMP1 CADM1 MAOA ADD3 DUSP22 TSPAN3 SST CAV1 ZSCAN18 DGAT1 EGFL6 RSRP1 LMO3 NPIPB3 GATAD1 GPNMB MFAP5 CFD
FGFR3 PRKAR2B RBP4 SCG2 FBLN1 RSAD2 ACKR3 PLPPR4 ST6GALNAC2 ID1 WIF1 REG1A ITM2C CXADR SELENOP REG3A PGAP1 HIP1 PBLD LAMP3 ABCA1 KDM5A PCDH7 ALDH5A1 GUSBP3
CLCA1 ATP2B4 GAD1 IFIT1 XIST FABP4 ORAI2 RCN2 CHAC1 COL5A2 MAGEA3 TTC3 MEF2C TMEM45A ZNF652 DNPH1 FEZ1 ITGA8 SCARB2 AAMDC SULT1A1 PCDH9 COL11A1 WSB1 CPE
REL PLLP MX1 DMTF1 IL13RA2 LOC100272216 SCD5 GPC4 RGS1 POSTN FHL1 PGGHG FOXF1 SEL1L3

Down-regulated or lower (90):
ACBD3, ACSL1, ANXA3, ASPM, ATP1B1, AZGP1, BNIP3, CCNA2, CCNB2, CD24, CDC20, CDC25B, CDKN3, CENPU, CKS2, COL4A2, CRK, CRYAB, CYTL1, DCK, DLGAP5, DNAJB1, DNAJC9, EGFR, FHL2,
GABRP, GYG1, HK1, HMGB2, HMGCS1, HOXA10, HSPA1A, HSPA8, IDI1, IGFBP4, IVNS1ABP, JMJD6, KCTD12, KIF14, KLK6, KRT14, KRT6B, KRT7, LTF, MELK, MKNK1, MTMR2, MYBPC1, NDRG2, NEFH,
NKX3-1, NTRK2, NUP62, PAX8, PBK, PCNA, PFKP, PSMG1, PTX3, RARRES1, RASA1, S100A6, S100A8, SFRP1, SLC16A3, SOX9, SPTLC2, SRGN, SUV39H1, SYNCRIP, TACSTD2, TCN1, TFAP2B, TIMM9, TM4SF1,
TOP2A, TSPYL5, TUBB3, TUBB4B, TXLNA, TXNL1, TYMS, UBE2C, UBE2S, USP1, VDAC1, VEGFA, WDR7, XBP1, YKT6
